CPD001 MCF7 6H-levodopa-10.0
Homo sapiens, Enrichr library LINCS L1000 Chem Pert

Set type: genes differentially expressed after treatment with a drug or compound
Resource: https://clue.io/

Up-regulated or higher (25):
- ADK (adenosine kinase)
- ALDH3A2 (aldehyde dehydrogenase 3 family member A2)
- AP1M2 (adaptor related protein complex 1 subunit mu 2)
- CCHCR1 (coiled-coil alpha-helical rod protein 1)
- CDK5 (cyclin dependent kinase 5)
- CSNK1A1 (casein kinase 1 alpha 1)
- CTTN (cortactin)
- DNAH9 (dynein axonemal heavy chain 9)
- EPHA7 (EPH receptor A7)
- ERBIN (erbb2 interacting protein)
- G3BP1 (G3BP stress granule assembly factor 1)
- HAAO (3-hydroxyanthranilate 3,4-dioxygenase)
- ICA1 (islet cell autoantigen 1)
- ICOS (inducible T cell costimulator)
- IFT81 (intraflagellar transport 81)
- IL22RA1 (interleukin 22 receptor subunit alpha 1)
- IPPK (inositol-pentakisphosphate 2-kinase)
- KLHL27 (kelch like family member 27)
- LPAR2 (lysophosphatidic acid receptor 2)
- NALF2 (NALCN channel auxiliary factor 2)
- NR4A2 (nuclear receptor subfamily 4 group A member 2)
- PLXNB2 (plexin B2)
- PRDM2 (PR/SET domain 2)
- PRDM4 (PR/SET domain 4)
- PTMA (prothymosin alpha)

Down-regulated or lower (21):
ALDH7A1, CPNE3, RPP38, IGHM, KPNA6, LHCGR, MAPK13, ACAA2, NRIP1, ABI2, DICER1, NCR1, IL1R1, APOF, COPZ1, CRBN, INTS9, ANXA2P1, ALDH18A1, C10orf95, DENR
